nocodazole-2239
Homo sapiens, Harmonizome dataset CMAP Signatures of Differentially Expressed Genes for Small Molecules

Set type: small molecule perturbation
Association: gene-small molecule associations by differential expression of gene following small molecule perturbation
Measurement: gene expression by microarray

Increased expression (100):
- RPL28 (ribosomal protein L28)
- SH3BP2 (SH3 domain binding protein 2)
- EIF2S2 (eukaryotic translation initiation factor 2 subunit beta)
- NR2E3 (nuclear receptor subfamily 2 group E member 3)
- MAFF (MAF bZIP transcription factor F)
- RPL31 (ribosomal protein L31)
- LOX (lysyl oxidase)
- BAG1 (BAG cochaperone 1)
- CACNB1 (calcium voltage-gated channel auxiliary subunit beta 1)
- KHDRBS1 (KH RNA binding domain containing, signal transduction associated 1)
- NAA80 (N-alpha-acetyltransferase 80, NatH catalytic subunit)
- DUSP4 (dual specificity phosphatase 4)
- KLF6 (KLF transcription factor 6)
- COL6A1 (collagen type VI alpha 1 chain)
- NAV2 (neuron navigator 2)
- CLCN7 (Cl-/H+ antiporter 7)
- SMIM7 (small integral membrane protein 7)
- ATG5 (autophagy related 5)
- AREG (amphiregulin)
- CALCR (calcitonin receptor)
- PTPRE (protein tyrosine phosphatase receptor type E)
- EDN1 (endothelin 1)
- RBM8A (RNA binding motif protein 8A)
- NPFF (neuropeptide FF-amide peptide precursor)
- WDR55 (WD repeat domain 55)
- ICOSLG (inducible T cell costimulator ligand)
- ATF3 (activating transcription factor 3)
- ZNF423 (zinc finger protein 423)
- CHAC1 (ChaC glutathione specific gamma-glutamylcyclotransferase 1)
- TSFM (Ts translation elongation factor, mitochondrial)
- HIC2 (HIC ZBTB transcriptional repressor 2)
- PPP4R3B (protein phosphatase 4 regulatory subunit 3B)
- LILRB3 (leukocyte immunoglobulin like receptor B3)
- EGR3 (early growth response 3)
- CUL3 (cullin 3)
- VCAN (versican)
- EGR1 (early growth response 1)
- CLK1 (CDC like kinase 1)
- SEMA6D (semaphorin 6D)
- PMAIP1 (phorbol-12-myristate-13-acetate-induced protein 1)
- DHODH (dihydroorotate dehydrogenase (quinone))
- CLN5 (CLN5 lysosomal BMP synthase)
- HOXA7 (homeobox A7)
- LPIN1 (lipin 1)
- STOML1 (stomatin like 1)
- FGFR1 (fibroblast growth factor receptor 1)
- EYA3 (EYA transcriptional coactivator and phosphatase 3)
- DTNA (dystrobrevin alpha)
- EIF4A1 (eukaryotic translation initiation factor 4A1)
- MID2 (midline 2)
- SLC6A3 (solute carrier family 6 member 3)
- GNG3 (G protein subunit gamma 3)
- ARMC8 (armadillo repeat containing 8)
- ADGRE3 (adhesion G protein-coupled receptor E3)
- LRRTM2 (leucine rich repeat transmembrane neuronal 2)
- STAG3L4 (STAG3 cohesin complex component like 4 (pseudogene))
- DELE1 (DAP3 binding cell death enhancer 1)
- ENOX2 (ecto-NOX disulfide-thiol exchanger 2)
- MAGEA6 (MAGE family member A6)
- PHLDA1 (pleckstrin homology like domain family A member 1)
- SIPA1L1 (signal induced proliferation associated 1 like 1)
- SMYD2 (SET and MYND domain containing 2)
- ARTN (artemin)
- GRSF1 (G-rich RNA sequence binding factor 1)
- LOC157562
- SPART (spartin)
- S100A11 (S100 calcium binding protein A11)
- N4BP2L2 (NEDD4 binding protein 2 like 2)
- DDIT3 (DNA damage inducible transcript 3)
- IL17RC (interleukin 17 receptor C)
- HEG1 (heart development protein with EGF like domains 1)
- VPS13D (vacuolar protein sorting 13 homolog D)
- RASSF1 (Ras association domain family member 1)
- TRIM29 (tripartite motif containing 29)
- CACNG1 (calcium voltage-gated channel auxiliary subunit gamma 1)
- CRTC1 (CREB regulated transcription coactivator 1)
- SH3GLB1 (SH3 domain containing GRB2 like, endophilin B1)
- MTHFD2L (methylenetetrahydrofolate dehydrogenase (NADP+ dependent) 2 like)
- MALL (mal, T cell differentiation protein like)
- ZNF862 (zinc finger protein 862)
- HBEGF (heparin binding EGF like growth factor)
- SLC7A11 (solute carrier family 7 member 11)
- SARM1 (sterile alpha and TIR motif containing 1)
- JUN (Jun proto-oncogene, AP-1 transcription factor subunit)
- SMOX (spermine oxidase)
- NDE1 (nudE neurodevelopment protein 1)
- PLSCR4 (phospholipid scramblase 4)
- NR2F1 (nuclear receptor subfamily 2 group F member 1)
- RSL1D1 (ribosomal L1 domain containing 1)
- ETS2 (ETS proto-oncogene 2, transcription factor)
- PLK3 (polo like kinase 3)
- LZTFL1 (leucine zipper transcription factor like 1)
- UBE2L3 (ubiquitin conjugating enzyme E2 L3)
- WIPI2 (WD repeat domain, phosphoinositide interacting 2)
- ARVCF (ARVCF delta catenin family member)
- CEMIP (cell migration inducing hyaluronidase 1)
- KCNMA1 (potassium calcium-activated channel subfamily M alpha 1)
- BCAN (brevican)
- LIF (LIF interleukin 6 family cytokine)
- PRKRIP1 (PRKR interacting protein 1)

Decreased expression (99):
- CBX8 (chromobox 8)
- ZNF16 (zinc finger protein 16)
- ZNF446 (zinc finger protein 446)
- C14orf93 (chromosome 14 open reading frame 93)
- TBX19 (T-box transcription factor 19)
- DNMT3A (DNA methyltransferase 3 alpha)
- RBM4B (RNA binding motif protein 4B)
- RRAGB (Ras related GTP binding B)
- IL17RB (interleukin 17 receptor B)
- ATAD5 (ATPase family AAA domain containing 5)
- MSI1 (musashi RNA binding protein 1)
- CEL (carboxyl ester lipase)
- PUS7L (pseudouridine synthase 7 like)
- FAM169A (family with sequence similarity 169 member A)
- RNF2 (ring finger protein 2)
- SIX1 (SIX homeobox 1)
- PCOTH (prostate and testis expressed opposite C1QTNF9B and MIPEP)
- ZSCAN31 (zinc finger and SCAN domain containing 31)
- XDH (xanthine dehydrogenase)
- LIN7B (lin-7 cell polarity scaffold B)
- TRIM45 (tripartite motif containing 45)
- BCL11B (BCL11 transcription factor B)
- GATA4 (GATA binding protein 4)
- PARG (poly(ADP-ribose) glycohydrolase)
- RNF170 (ring finger protein 170)
- CYP2B7P (cytochrome P450 family 2 subfamily B member 7, pseudogene)
- KRT15 (keratin 15)
- TENT5C (terminal nucleotidyltransferase 5C)
- CNR2 (cannabinoid receptor 2)
- DDX43 (DEAD-box helicase 43)
- FAM110B (family with sequence similarity 110 member B)
- SAYSD1 (SAYSVFN motif domain containing 1)
- DYSF (dysferlin)
- ZNF134 (zinc finger protein 134)
- SFT2D2 (SFT2 domain containing 2)
- HCFC2 (host cell factor C2)
- ABHD18 (abhydrolase domain containing 18)
- GPRC5D (G protein-coupled receptor class C group 5 member D)
- CSF1R (colony stimulating factor 1 receptor)
- CCZ1B (CCZ1B vacuolar protein trafficking and biogenesis associated)
- IPO8 (importin 8)
- SPACA9 (sperm acrosome associated 9)
- GTF2A1 (general transcription factor IIA subunit 1)
- PRR15L (proline rich 15 like)
- DACH1 (dachshund family transcription factor 1)
- RIGI (RNA sensor RIG-I)
- HTR1E (5-hydroxytryptamine receptor 1E)
- DNAJC3 (DnaJ heat shock protein family (Hsp40) member C3)
- PAFAH1B2 (platelet activating factor acetylhydrolase 1b catalytic subunit 2)
- BMP4 (bone morphogenetic protein 4)
- NXPE3 (neurexophilin and PC-esterase domain family member 3)
- ITPKB (inositol-trisphosphate 3-kinase B)
- ITGA3 (integrin subunit alpha 3)
- CDK18 (cyclin dependent kinase 18)
- LOC730101 (uncharacterized LOC730101)
- KCNN4 (potassium calcium-activated channel subfamily N member 4)
- BAG4 (BAG cochaperone 4)
- RCOR3 (REST corepressor 3)
- RHPN1-AS1 (RHPN1 antisense RNA 1)
- WNT10B (Wnt family member 10B)
- LY6D (lymphocyte antigen 6 family member D)
- ZNF532 (zinc finger protein 532)
- POM121 (POM121 transmembrane nucleoporin)
- VIM (vimentin)
- LRP2 (LDL receptor related protein 2)
- OVOL1 (ovo like transcriptional repressor 1)
- FER (FER tyrosine kinase)
- CDON (cell adhesion associated, oncogene regulated)
- NOL10 (nucleolar protein 10)
- VPS33A (VPS33A core subunit of CORVET and HOPS complexes)
- PICK1 (protein interacting with PRKCA 1)
- LINC00597 (long independently transcribed non-coding RNA 597)
- SUZ12P1 (SUZ12 pseudogene 1)
- ATP6V0A4 (ATPase H+ transporting V0 subunit a4)
- SALL2 (spalt like transcription factor 2)
- CLBA1 (clathrin binding box of aftiphilin containing 1)
- TMEM121 (transmembrane protein 121)
- SIPA1 (signal-induced proliferation-associated 1)
- DYRK3 (dual specificity tyrosine phosphorylation regulated kinase 3)
- SLIT2 (slit guidance ligand 2)
- ARMCX2 (armadillo repeat containing X-linked 2)
- BRAF (B-Raf proto-oncogene, serine/threonine kinase)
- MAB21L4 (mab-21 like 4)
- GSTM5 (glutathione S-transferase mu 5)
- FGD1 (FYVE, RhoGEF and PH domain containing 1)
- KREMEN2 (kringle containing transmembrane protein 2)
- SMC6 (structural maintenance of chromosomes 6)
- ABHD17B (abhydrolase domain containing 17B, depalmitoylase)
- BCLAF1 (BCL2 associated transcription factor 1)
- STON1 (stonin 1)
- ARMCX5 (armadillo repeat containing X-linked 5)
- USP27X (ubiquitin specific peptidase 27 X-linked)
- EPB41L5 (erythrocyte membrane protein band 4.1 like 5)
- TRMT2B (tRNA methyltransferase 2B)
- H2AC15 (H2A clustered histone 15)
- TMCC2 (transmembrane and coiled-coil domain family 2)
- CCDC121 (coiled-coil domain containing 121)
- VAMP2 (vesicle associated membrane protein 2)
- ASAP1-IT1 (ASAP1 intronic transcript 1)
